Organism: Homo sapiens
Source: Harmonizome dataset CMAP Signatures of Differentially Expressed Genes for Small Molecules
Set type: small molecule perturbation
Association: gene-small molecule associations by differential expression of gene following small molecule perturbation
Measurement: gene expression by microarray

Increased expression (99):
APC NF1 PDGFA ELOA2 DLX2 ACOX3 RAI2 ELP1 NRP1 GABRR2 FOXN3 COL6A1 HEMK1 MED16 CHRDL1 EPM2A STOML1 ANGPTL2 IL17RB SYDE1 RPL10 PIDD1 PRX DNAJB5 ATF7IP
ZNF79 MASP2 MMP14 WDR62 MTCP1 SNAPC4 HNF1B CD40 IL16 STK4 DHODH RPL35A SOS2 ATP10B KMT2A ZNF268 MICAL2 ERN2 MYH14 N4BP2L2 NTRK2 ITIH2 KCTD13 HPCAL4 ING4
RUNX1 CARD9 GSTT2 GRTP1 NCAPH2 CAMKMT BBC3 MTCL2 AIM2 OSBPL10 SPTB RABEP2 COL8A1 INPP4A FOXRED2 UNC13A RBMS2 STRN MAPK8IP3 MAPK14 RAD51 NPIPB3 RARG DCTN1 CEP152
ATXN7L1 MST1 MMP3 RPS14 CLUHP3 ALDOB CYTH3 ZBTB20 SNAPC5 KLHL22 ARL14 RAPGEFL1 MBL1P KLHL25 SNAPC2 MRNIP PATZ1 ANKH PRB1 EML2 TOM1 HOXB5 NDUFA5 ZFP36L2

Decreased expression (98):
ABCA3, ACADSB, AFAP1, AK5, ALPK1, ARHGAP45, B4GALNT1, B9D2, BICRA, BIRC3, BTF3P12, C9orf40, CCDC198, CCNO, CDKL3, CDON, CHAC1, CHMP1A, CNIH3, CPPED1, CSRNP3, CYP2R1, CYP7B1, DRC4, EDAR,
EDIL3, EPHA4, EXD3, EYA4, FAM186A, FUT1, FUZ, H1-3, H2AC13, H2AC17, HIVEP3, IDI2-AS1, IFNA2, IL22, IQSEC2, IRF2BP1, KCNMB3, KCNN1, KCTD15, KIAA0513, KIRREL1, KLF13, LIME1, LIN7B, LOC390998,
LRRK1, LYL1, LYPD3, MBNL3, MFHAS1, MFSD6, MON1B, NIPAL2, NOD1, NTF3, NXPH4, PACSIN3, PARP6, PDE6C, PIK3R2, PIP5K1C, PLEKHA6, POLL, POLR1HASP, POMT2, PPP4R3B, PRKG2, PTK6, RFPL1S, RNF126P1,
SAYSD1, SCML2, SCUBE3, SLC3A1, SLC44A1, SOX12, SPTBN2, TAB1, TAGLN3, TBX19, TFAP4, THBS3, TMEM132A, TNK1, TRAF6, TUBG2, ZBTB33, ZNF205, ZNF225, ZNF254, ZNF428, ZNF446, ZNF606

Gene list: flucloxacillin-5102
